CPC006 LOVO 6H-imd 0354-10.0
Homo sapiens, Enrichr library LINCS L1000 Chem Pert

Set type: genes differentially expressed after treatment with a drug or compound
Resource: https://clue.io/

Up-regulated or higher (123):
AAK1 ACTL8 ADGRE5 ADH5 AKR1C2 ALDH7A1 ANP32A AP2S1 APPBP2 ARID5A ASRGL1 BATF BCL2L14 BCR C5 CA14 CACNG4 CALM1 CALU CARMIL1 CBL CBLL1 CCL18 CCL25 CDADC1
CDC45 CDHR1 CEP76 CHRNA9 CIB2 CLDN7 CNOT6 COCH COL1A1 COL8A2 COMT COPS8 CPA4 CPD CTF1 DCAF10 DKK3 DNAH9 DNMT3L DNTTIP2 DSG2 EBNA1BP2 EFCAB11 EIF4B EMC7
ENTREP3 EPB41L2 EPOR ERLIN1 FBXL12 FBXL6 FBXO9 FERRY3 FOXRED2 GABRA4 GINS2 GRID2 GRIK1 GSTA3 GTPBP1 GZMA HEY1 HIGD1B HIGD2A HNF4G HSD17B11 IPPK ISOC1 JPT2 JUN
KCNK1 KDM3A KIF5C KLHL27 KXD1 LSM14A MAB21L1 MAIP1 MNAT1 MVB12B NAXD NIPSNAP1 NOS3 NQO2 OGFRL1 PAX4 PHKB PLA2G2E PLCE1 PLVAP POLD4 PPARG PRKAG2 PTK2B RBM15B
RFC2 RHO RIMS2 RNASEH2A SLC22A1 SLC27A3 SLC38A6 SRGN SRPK3 STX1A STXBP2 TAF4 TCERG1 TMEM97 TRIM13 TSPAN3 UBE2C UBQLN2 VWA7 ZNF821 ZNF862 ZSWIM1 ZWILCH

Down-regulated or lower (107):
ACAA2, ACOT7, ADAM17, ADAM3A, ADO, ADRA1A, AHNAK, ANXA2P3, ARHGDIA, ARNT, ARPC3, ART3, ATP5MJ, ATP6V0E1, ATP6V1D, ATXN2L, BBLN, BBS4, BCLAF1, BGN, C6orf62, CACNA1I, CADM3, CALY, CASQ2,
CCT5, CD40, CD63, CD86, CDK10, CHD3, CHMP6, CHRNA4, CLSTN1, CMA1, COPZ1, CRYZ, DBI, DLG1, DLK2, DYNLL1, E2F4, ECEL1, ELP5, ETF1, EVA1B, EYA2, FEV, FLAD1, FLJ11292,
FN3K, FPGT, GALE, GLT8D1, GRB10, GTF2E1, GYG2, HEBP1, HLF, HLTF, HNRNPH2, HSPA13, HTR5A, IDH2, IFNA14, IGHM, IL16, IMPG1, KCNK5, KIFBP, KPNA6, LDB3, LINC01565, LMF2, LOC100508797,
NALF2, NCK2, NFIL3, NOP14-AS1, NPBWR2, PCM1, PDE4DIP, PIGB, PIN1, PMM2, PMP22, PNLIPRP2, PRKACA, RAB11FIP2, RARB, REEP4, SMC4, TICAM1, TJP1, TOR1A, WNT7A, WSB1, WSB2, ZNF839, ZNF93,
ZNHIT1, ZPBP, ZRSR2, ZSCAN12, ZSCAN16, ZYX, ZZEF1
